Organism: Homo sapiens
Source: CM4AI KOLF21J CRISPRi Gene Perturbation Atlas, Harmonizome

Up-regulated genes (226):
ADGRA3, ADGRF5, ADISSP, AKAP3, ANKRD2, ANXA10, APOBEC3D, AQP1, ARR3, ASB12, ASB7, ASCL3, ATOH8, B3GNT3, BAK1, BCAS1, BPIFB1, C11orf16, C1orf162, C22orf31, C2CD4B, C2orf78, C8orf90, CALCA, CALM3,
CAMK4, CAPG, CAPN9, CARD16, CARNS1, CCDC170, CCL24, CCL5, CCR8, CD300LG, CD5, CDHR5, CDK18, CEP95, CFAP206, CFP, CGB1, CHD8, CHRNB1, CLEC1A, CNGB1, CNTF, CPLANE2, CRB1, CRHBP,
CRX, CTSB, CYP27C1, CYP2C9, DEFB107B, DENND5B, DEPDC5, DHX8, DLX4, DMP1, DNAAF4, DNAJC5B, DPCD, DRGX, ELF4, ENDOU, EPN3, EPO, ESS2, FAM120B, FAM131C, FAM163B, FAM3A, FAM9B, FBXO32,
FBXO40, FGFR4, FHL5, FNDC7, FOXI2, FUCA1, GALNT5, GARIN6, GCGR, GCM1, GCOM1, GGTA1, GJC2, GLOD5, GOLGA8N, GOSR2, GPR33, GPX5, GPX6, GRM5, GUCY1A1, HAMP, HEMGN, HES3, HES7,
HNRNPL, HTR2A, IDH3B, IGFL3, IL12RB1, IL16, IL17RA, IL17RD, IL25, IPO5, ITIH6, ITPRID1, KBTBD4, KCNA5, KCNE2, KDELR3, LHFPL7, LIPC, LRRC31, LRRC61, LRRN2, M6PR, MAGEA4, MAMLD1, MEIKIN,
MEPE, MICB, MIP, MPZL1, MROH6, MRPL44, MSX1, MYBPHL, MYH6, MYT1L, NNMT, NPY2R, NXPH3, OAS1, OASL, OLIG1, OR4D10, OR51A7, ORM2, OXNAD1, P2RX3, P2RY13, PARP15, PCDHB11, PCDHB6,
PCDHGA4, PDE6C, PEX14, PGBDF, PHACTR3, PLA2G12B, PLCD4, PLS3, PRR36, PRRX1, PSD4, PTGES, PTPRQ, PYHIN1, QRFP, REG4, RET, RGPD6, RGS11, RIPK2, ROPN1B, RRH, RUFY4, SCML4, SERPINB3,
SLC34A1, SLC39A12, SLC3A1, SLC5A7, SLC6A18, SMCO2, SNX14, SPATA2, SPATA31F1, SPINK13, SPON2, SRD5A2, SRSF1, SSBP3, SSUH2, STAB1, STEAP4, STRADB, SULT2B1, SUN3, TAMM41, TBCK, TDRD10, TEX46, TGFB1,
TGM2, THRSP, TIMM10B, TM9SF2, TMEM270, TMEM272, TMEM40, TNFSF15, TOMT, TRIM55, TSPAN32, TSPO2, TTN, TUBA4B, UMODL1, USP20, VHL, VN1R2, VPS26C, WDR97, WFDC6, ZC3H12D, ZNF346, ZNF446, ZNF511,
ZNHIT6

Silenced gene: ZNF454
